CPC014 A549 24H-BRD-K67470788-10.0
Homo sapiens, Enrichr library LINCS L1000 Chem Pert

Set type: genes differentially expressed after treatment with a drug or compound
Resource: https://clue.io/

Up-regulated or higher (111):
EN2, CTTN, NABP1, HEMK1, NOP14-AS1, OGFOD1, CNPPD1, DUSP5, ALDH3A2, CRELD2, AMDHD2, TRIM13, NPAS1, PPFIBP2, ITGB5, PTPN21, FAIM, DSN1, CA14, NOX4, ARHGAP35, CARD8, MPC2, NPTN, GGT1,
UTP14A, NOS3, EPB41L2, HUNK, NR1H2, HOMER2, CCL25, P4HA2, ACTB, LDLRAP1, RAB3GAP2, HNF4G, TBXA2R, CENPF, ARHGAP33, CLN8, HCG4B, PWP1, BAP1, B9D2, ODR4, XPNPEP2, PAX8, CST8, LILRB3,
CALU, ABCA5, KAT8, SLC35A1, EGF, POLR1C, ITGBL1, ANKRD17, ST8SIA3, RAD50, HLA-DRA, PKP3, CSTF2T, TLCD3A, DGCR8, PPP1CC, CERS4, CD44, C11orf71, ARID5B, TCERG1, TCF12, SEC13, ADRA2B, EI24,
LINC00597, GPR22, ADAMTS7, PPP6C, FGF6, ADO, TBC1D31, CD4, UGCG, CASP6, TAF1A, BTN2A2, CTRL, GPX3, ABHD2, HDAC6, PPIA, PRCP, KIF2C, DYRK1B, KRT84, JPT2, DDAH2, SYK, CCDC59,
AK2, CHD8, AQP1, EN1, HCFC2, CACNA1G, HFE, ANKRD10, CCND2, CCDC6, ITGB6

Down-regulated or lower (139):
ABCF2 ABCF3 ACAA2 ADAM28 ADAM3A ADCK2 ADH5 ADRA1A ADRB2 AGGF1 AHCYL2 AHNAK AKAP10 AKAP13 ALDOB ANKRD12 APOL5 ARFGEF1 ATF7IP ATP6V1D ATRX B3GALT1 BACE2 BAIAP3 BCKDHB
BGN BZW1 CACYBP CALM3 CALR CALY CANT1 CASKIN2 CASP7 CBLB CD63 CD81 CD86 CD8A CDC14B CDKN2AIP CENPC CENPN CEP135 CHD3 CHMP6 CHST3 CLEC4E CLN3 CLSTN1
CLTCL1 CNOT4 CNPPD1 COIL COPB2 CRISP3 CRK CRYBB1 CTNNA1 CUL3 DBR1 DCK DECR2 DEXI DFFB DICER1 DNAI2 DNAJB1 DNPH1 DSP DST DUSP7 EHMT1 ELK4 EML3
EP300 ERAL1 ERGIC3 ESRRA FNDC3B GPR85 GRID2 GRK5 GRM8 HEBP1 HESX1 HFE HLA-DPA1 HLF HLTF HMGN5 HOXA11 HSPH1 IDUA IL16 ILRUN JMJD7 KIT KNG1 KNOP1
KXD1 LST1 MACF1 MELK NGRN NMT1 PAPPA2 PMAIP1 PMM2 PRKACA PRKACB PRMT2IP RAB11FIP2 RAB27A RBM15B RFX5 RNMT RPL39L RRP8 SBSPON SHLD2 SINHCAF SKIC2 SLC35F2 SNCA
SPP1 TENT4A THRA TMA16 TMEM258 TOR1A TOR4A TRIB1 USP14 ZNF148 ZNF783 ZNF79 ZNHIT2 ZNHIT6
